Set: Vax2 KO mouse GSE19626 sample 2370
Species: Mus musculus
Database: Enrichr library Gene Perturbations from GEO
Study: GSE19626
Set type: genes differentially expressed after knockdown, knockout, mutation or overexpression of the named gene
Resource: http://www.ncbi.nlm.nih.gov/geo/

Up-regulated or higher (245):
C80060, Myocd, Sycp3, Wnt5b, Dlk1, Ppp4c, Ass1, Prcc, Map2, AA408251, Mgat4c, Slco6b1, Kdm5d, Kcne5, Lcorl, Chrng, Lrrtm2, Asb7, Ascl1, Arf5, Uty, Myh4, Zfp2, Lats1, Fbln2,
Myef2, Adam10, Clic3, Tmt1b, Dyrk1a, Npas1, Cfd, Slc39a4, Mib1, Dtd2, Hypk, Sypl2, Dll1, Slc25a13, Htr5b, Syt6, Lrrc2, Cftr, S100g, Bid, Dusp26, Asb12, Cabp7, Actc1, Tprkb,
Elp4, Zfp704, Lncpint, Doc2g, Rbm12, Col9a2, Ckmt2, Or4e2, Sinhcaf, Trap1a, Myh8, E330034G19Rik, Figla, Ucp1, Rag1, Elovl2, Mmp16, Mipol1, Mis18bp1, Mpz, Alyref, Nsd1, Klhl24, Klk1b9, Ror1,
Hes6, Krt2, Rsl24d1, Zik1, Tnnt3, Cetn1, Ttc39d, Zic2, Tmem184a, Kcna6, Otub1, Esco1, Tox, Wdr87, Prx, Cox8b, Alyref2, Rbfox3, Sh3bp2, Zfp354c, Siah1b, Bambi, Spa17, Scn7a, Nxf2,
Kcnk10, Agrp, Trhr2, Dll3, Adhfe1, Fabp7, Pax7, AA511254, Acot2, Cpt1b, Rbm26, Cyp3a44, Ca3, Cox7a1, Fbln7, Gm5643, Brcc3, Krtap8-1, Snd1, Prdm1, Pik3r1, Col4a4, Mip, Hsd3b5, Rnf41,
Clec7a, Zfp105, Ddx3y, Mgl2, Krtap14, Ppp2r3d, Igf2bp2, Pabpc1, Otor, Cldn34c1, Fmnl1, Sdad1, Nnat, Cyp2a12, Adipoq, Cbx7, Lix1, Cyp26a1, Gm6030, Misp, Zfp868, Atp11c, Ppp4r3a, Pvalb, Methig1,
4933429H19Rik, Kdm5a, Kbtbd2, Bpnt1, Cutal, Vmn2r26, Ncmap, Myb, Xlr3b, Hnrnpl, Cirbp, Usp22, LOC100047957, Pipox, BC094435, Zfp982, Tnfrsf23, Hoxd8, Lin7c, Ecel1, Pdk4, Adam7, Gm2710, Akap9, Pmp22,
Stxbp6, Ca5a, Cav3, Dr1, Efnb2, Fabp3, Xlr4c, Tbx15, Cd3e, Kpna3, Tsc22d3, Pdzk1, Plekhj1, Aff2, Aldh1b1, Max, Eva1c, Mtif2, Gpc3, Prph2, Sp3, Mkrn3, Vax2, Rgs20, Nrgn,
Tm4sf5, Cd36, Etv5, Tead2, Chrna1, Rnasel, Cd177, Krt31, Lsm2, Zfa-ps, Tspan15, Cilk1, Myl2, Hmgb2, Tmed2, Pfn1, Stk32c, Uncx, Trib2, Fabp4, Actn3, Lsm12, Slc29a4, Lmnb1, Gp1ba,
Lct, Myoz2, Tuba3a, Gja8, Atp1b4, Thrb, Fbp2, C76533, B3galt5, Ugt2b37, Il24, Il12rb1, Crabp1, Ckm, Casq2, Cdc27, Map3k8, Cenpv, Hoxd4, Mc5r

Down-regulated or lower (355):
Cnnm1, Rassf9, Slco1a5, Elovl3, Cep250, Col11a2, Asns, Cyp4f15, Plat, D1Ertd75e, Dpt, Tlcd2, Hcar2, Cd209c, Ca6, Kcnk1, Lrrc57, Cnga1, Dnm3, Cnn1, Opn1sw, Ccdc80, Stap2, Wdr54, Olig1,
Eppk1, Osmr, Ptgs1, Mag, Sult1e1, G0s2, Rhod, Serpinf1, Asprv1, Wdr62, Insl5, BC018473, Gckr, Cdk5rap1, Cpz, Ctsk, Mobp, Plin2, Guca1a, Zic3, Irx3, Snx30, Stk25, Elovl5, Ube2l6,
Slc44a3, Mfap5, Clec5a, Prmt6, Dkk2, Igfbp1, Alas2, Fbxo32, Psapl1, Hhex, Junb, Pparg, Adig, Hsd17b2, Haus6, Gpt, Lgals9, Stat4, Capn9, Slc4a1, Il20, Hilpda, Phxr4, Upb1, Rcor3,
Rnf207, Psca, Elf5, Postn, Ctse, Abca8a, Krt19, Edar, Gmnn, Chst1, Aqp4, Bcl6, Pon3, Osr2, Tat, Vwa1, Alx3, Thy1, Irx2, LOC100505067, Tmem63a, Matn4, Fmod, Manba, Mrgprf,
Eaf2, Acot1, Faah, Epyc, Nfe2l2, Cntn4, Krtap9-1, Oxnad1, Acaa1b, Scrg1, Neto1, Kcnj8, Krt36, Gata6, Tspan8, Col1a2, Efhd1, Col1a1, Homer2, Muc1, Cd34, Ube2t, Slc24a1, Napsa, Dgat2,
Cyb5a, Tstd1, Mgmt, Slc43a3, Ackr3, Nup210, Nkx3-2, Fbxo28, Higd1b, Cadps2, Notum, Fbn1, Serpina6, Slc5a8, Morc4, H4c2, Rnf128, Plp1, Adrb1, Tmcc3, AA545190, Dcn, Pnpla3, Kcnb1, Akr1c18,
Col5a1, Epcam, Col5a2, Pnliprp1, Ces1d, C78228, Penk, Meox1, Agtr2, Gsta2, Gm16136, Scin, Rps19, Col14a1, Cldn10, Pde6c, Mboat2, Fgg, Slc35f5, Ambp, Cldn5, Mia, Emp1, Lum, Cplx4,
Chdh, Cracr2b, Cldn3, Hba-a2, Asah2, Rgs8, Irx1, Mogat1, Degs2, Iqgap2, Slc34a2, Fshb, Rin2, Clec3b, Lrp2, Vmn1r42, Slc14a1, Alas1, Mcpt4, AU020206, 6430706D22Rik, Kcnip2, Cnih3, Pdlim3, Ahsp,
Rpl31, Ces1e, Pi16, Gsta1, Hsd17b13, C3, Chodl, Krt13, Clca1, Xylb, Dusp8, Pcp2, Pop4, H2-Eb1, Crisp1, Chst15, Paqr7, Kcnn4, Dhrs7, Gnat1, Cntn6, Fos, D2Ertd239e, Opn1mw, Gda,
Erdr1x, Pkig, Wnt1, Slc39a8, Krt4, Chrnb3, Slc25a37, Egf, Fam169a, Ltf, Thbs2, Krt15, Hck, Htatip2, Gm10401, Spon1, Ighg1, Acsbg1, Hbb-b1, Isg20, Il1r1, Fndc1, Oasl2, P2ry14, D18ERTD232E,
Medag, Popdc2, Plod1, Sftpd, Cnmd, Bglap2, Pnpt1, Acox2, Plet1, Zscan26, A2m, Obp1a, Cyp2b19, Myo7a, Fhdc1, Ly6a, Kctd14, Ocln, Tnfsf12, Cdc45, Esrp1, Pcdhb9, GM19586, Acsl5, Fxyd3,
Aadac, Rasl10a, Krt8, Prss28, Col6a3, Gbp2, Scd3, Diaph3, Fhit, Scara3, Egr1, Tnmd, Sox11, Cdr2, Abcg5, Chl1, Pcsk2, Cartpt, Rnf144b, Drd4, Znrf4, Asb4, Tmem87a, AIM1, Gm9744,
Acaca, Gsta3, Hbb-b2, Enpep, Parp4, Kera, Tnfrsf11b, Ptprr, Kcne2, Sst, Cdc50b, Irx4, Cabp5, Apoc1, Tmem100, Parp9, Abca4, Ager, Slc38a5, Col3a1, Cdh8, Fblim1, Sephs1, Slc41a2, Acot7,
Pkhd1, Ehf, Cyp2f2, Lpcat3, Hebp1, Elapor1, Cldn4, Mgst2, Sphk1, Vwf, Ms4a7, Gng13, Elovl1, Xist, Krt6a, Rec8, Areg, Wfdc18, Phlda1, Prss8, St6galnac1, Slc6a14, Sorcs3, C87436, Mansc1,
Ugt1a10, Prdm9, Mid1ip1, Krt6b, Nrip2
